Organism: Homo sapiens
Source: Harmonizome dataset CMAP Signatures of Differentially Expressed Genes for Small Molecules
Set type: small molecule perturbation
Association: gene-small molecule associations by differential expression of gene following small molecule perturbation
Measurement: gene expression by microarray

Increased expression (99):
- PDZD7 (PDZ domain containing 7)
- NCOA1 (nuclear receptor coactivator 1)
- NR4A1 (nuclear receptor subfamily 4 group A member 1)
- MOSPD3 (motile sperm domain containing 3)
- RPP25 (ribonuclease P/MRP subunit p25)
- DAPK3 (death associated protein kinase 3)
- ABHD4 (abhydrolase domain containing 4, N-acyl phospholipase B)
- NOS1 (nitric oxide synthase 1)
- MET (MET proto-oncogene, receptor tyrosine kinase)
- LSM4 (LSM4 homolog, U6 small nuclear RNA and mRNA degradation associated)
- PDE4A (phosphodiesterase 4A)
- MAGOH2P (mago homolog 2, pseudogene)
- GLYR1 (glyoxylate reductase 1 homolog)
- TIMM50 (translocase of inner mitochondrial membrane 50)
- L3MBTL1 (L3MBTL histone methyl-lysine binding protein 1)
- REX1BD (required for excision 1-B domain containing)
- CDA (cytidine deaminase)
- PGAP3 (post-GPI attachment to proteins phospholipase 3)
- NLRP1 (NLR family pyrin domain containing 1)
- PPFIBP2 (PPFIB scaffold protein 2)
- ETAA1 (ETAA1 activator of ATR kinase)
- REEP1 (receptor accessory protein 1)
- SRC (SRC proto-oncogene, non-receptor tyrosine kinase)
- LAIR2 (leukocyte associated immunoglobulin like receptor 2)
- ZNF609 (zinc finger protein 609)
- RNF121 (ring finger protein 121)
- RNF126P1 (ring finger protein 126 pseudogene 1)
- ABHD6 (abhydrolase domain containing 6, acylglycerol lipase)
- RPAP2 (RNA polymerase II associated protein 2)
- ST3GAL4 (ST3 beta-galactoside alpha-2,3-sialyltransferase 4)
- NCS1 (neuronal calcium sensor 1)
- SFI1 (SFI1 centrin binding protein)
- MYCL (MYCL proto-oncogene, bHLH transcription factor)
- ASPSCR1 (ASPSCR1 tether for SLC2A4, UBX domain containing)
- RPAP1 (RNA polymerase II associated protein 1)
- SETD1A (SET domain containing 1A, histone lysine methyltransferase)
- AGPAT3 (1-acylglycerol-3-phosphate O-acyltransferase 3)
- HSF1 (heat shock transcription factor 1)
- PXN (paxillin)
- LZTR1 (leucine zipper like post translational regulator 1)
- LOC729164
- CDR2L (cerebellar degeneration related protein 2 like)
- ZNF444 (zinc finger protein 444)
- MUC1 (mucin 1, cell surface associated)
- LRP3 (LDL receptor related protein 3)
- ABCB4 (ATP binding cassette subfamily B member 4)
- LOC390998
- TAPBPL (TAP binding protein like)
- GRK2 (G protein-coupled receptor kinase 2)
- NFKBIL1 (NFKB inhibitor like 1)
- SSBP3 (single stranded DNA binding protein 3)
- EXD3 (exonuclease 3'-5' domain containing 3)
- SURF2 (surfeit 2)
- NBR2 (neighbor of BRCA1 lncRNA 2)
- PRB1 (proline rich protein BstNI subfamily 1)
- CEP250 (centrosomal protein 250)
- FES (FES proto-oncogene, tyrosine kinase)
- ZDHHC24 (zDHHC palmitoyltransferase 24)
- PRF1 (perforin 1)
- CD1A (CD1a molecule)
- CAPN15 (calpain 15)
- UBE2D4 (ubiquitin conjugating enzyme E2 D4)
- MED9 (mediator complex subunit 9)
- TSPAN2 (tetraspanin 2)
- TGFBRAP1 (transforming growth factor beta receptor associated protein 1)
- SPATA2L (spermatogenesis associated 2 like)
- MTCL2 (microtubule crosslinking factor 2)
- GPSM3 (G protein signaling modulator 3)
- SLC66A1 (solute carrier family 66 member 1)
- TRIM14 (tripartite motif containing 14)
- RRP7A (ribosomal RNA processing 7 homolog A)
- TMEM120B (transmembrane protein 120B)
- SULT1A2 (sulfotransferase family 1A member 2)
- ABCF2 (ATP binding cassette subfamily F member 2)
- ATP13A2 (ATPase cation transporting 13A2)
- POLR1B (RNA polymerase I subunit B)
- DNAJA4 (DnaJ heat shock protein family (Hsp40) member A4)
- ATAD3A (ATPase family AAA domain containing 3A)
- AGAP2 (ArfGAP with GTPase domain, ankyrin repeat and PH domain 2)
- PACC1 (proton activated chloride channel 1)
- NSUN6 (NOP2/Sun RNA methyltransferase 6)
- ING4 (inhibitor of growth family member 4)
- GIT1 (GIT ArfGAP 1)
- SMAD3 (SMAD family member 3)
- TRAIP (TRAF interacting protein)
- ST14 (ST14 transmembrane serine protease matriptase)
- MEF2D (myocyte enhancer factor 2D)
- FARP2 (FERM, ARH/RhoGEF and pleckstrin domain protein 2)
- VASP (vasodilator stimulated phosphoprotein)
- CLUH (CLUH binding protein of NUMT mRNA)
- CYP3A4 (cytochrome P450 family 3 subfamily A member 4)
- DDAH2 (DDAH family member 2, ADMA-independent)
- IDS (iduronate 2-sulfatase)
- SRPK2 (SRSF protein kinase 2)
- CAPN5 (calpain 5)
- LMF2 (lipase maturation factor 2)
- MECR (mitochondrial trans-2-enoyl-CoA reductase)
- FUZ (fuzzy planar cell polarity protein)
- SEC23IP (SEC23 interacting protein)

Decreased expression (99):
- ABCA11P (ATP binding cassette subfamily A member 11, pseudogene)
- ABHD17B (abhydrolase domain containing 17B, depalmitoylase)
- ACTR8 (actin related protein 8)
- ADAM10 (ADAM metallopeptidase domain 10)
- ALKBH1 (alkB homolog 1, histone H2A dioxygenase)
- ANKRA2 (ankyrin repeat family A member 2)
- ANKRD13C-DT (ANKRD13C divergent transcript)
- APOLD1 (apolipoprotein L domain containing 1)
- APPL2 (adaptor protein, phosphotyrosine interacting with PH domain and leucine zipper 2)
- ASAP1 (ArfGAP with SH3 domain, ankyrin repeat and PH domain 1)
- BAG2 (BAG cochaperone 2)
- BANP (BTG3 associated nuclear protein)
- BMAL2 (basic helix-loop-helix ARNT like 2)
- BRIP1 (BRCA1 interacting DNA helicase 1)
- BSCL2 (BSCL2 lipid droplet biogenesis associated, seipin)
- C2CD2 (C2 calcium dependent domain containing 2)
- C3 (complement C3)
- C6orf47 (chromosome 6 open reading frame 47)
- CCNA1 (cyclin A1)
- CCT6B (chaperonin containing TCP1 subunit 6B)
- CDK3 (cyclin dependent kinase 3)
- CEP72 (centrosomal protein 72)
- CILK1 (ciliogenesis associated kinase 1)
- CLDND1 (claudin domain containing 1)
- COQ10B (coenzyme Q10B)
- CORO1C (coronin 1C)
- CYBRD1 (cytochrome b reductase 1)
- DYRK3 (dual specificity tyrosine phosphorylation regulated kinase 3)
- EGR2 (early growth response 2)
- EIF2S3 (eukaryotic translation initiation factor 2 subunit gamma)
- ELP5 (elongator acetyltransferase complex subunit 5)
- EML4 (EMAP like 4)
- EXOC5 (exocyst complex component 5)
- FAM184A (family with sequence similarity 184 member A)
- FCGRT (Fc gamma receptor and transporter)
- FHIT (fragile histidine triad diadenosine triphosphatase)
- GABPA (GA binding protein transcription factor subunit alpha)
- GDE1 (glycerophosphodiester phosphodiesterase 1)
- GNA13 (G protein subunit alpha 13)
- GSTM2 (glutathione S-transferase mu 2)
- GTF2I (general transcription factor IIi)
- GTF2IRD1 (GTF2I repeat domain containing 1)
- GUF1 (GTP binding elongation factor GUF1)
- H4C11 (H4 clustered histone 11)
- IFITM3 (interferon induced transmembrane protein 3)
- IMPDH1 (inosine monophosphate dehydrogenase 1)
- KAT2A (lysine acetyltransferase 2A)
- KLF13 (KLF transcription factor 13)
- LIG4 (DNA ligase 4)
- LMAN1 (lectin, mannose binding 1)
- LPAR6 (lysophosphatidic acid receptor 6)
- LRRK1 (leucine rich repeat kinase 1)
- MAGEF1 (MAGE family member F1)
- MBTD1 (mbt domain containing 1)
- MICA (MHC class I polypeptide-related sequence A)
- NEAT1 (nuclear paraspeckle assembly transcript 1)
- NEDD4 (NEDD4 E3 ubiquitin protein ligase)
- NIPSNAP3B (nipsnap homolog 3B)
- NPIPB3 (nuclear pore complex interacting protein family member B3)
- OTUD3 (OTU deubiquitinase 3)
- PARG (poly(ADP-ribose) glycohydrolase)
- PEX12 (peroxisomal biogenesis factor 12)
- PGM3 (phosphoglucomutase 3)
- PIK3C2B (phosphatidylinositol-4-phosphate 3-kinase catalytic subunit type 2 beta)
- PITPNM1 (phosphatidylinositol transfer protein membrane associated 1)
- PJA2 (praja ring finger ubiquitin ligase 2)
- PLEKHA2 (pleckstrin homology domain containing A2)
- PPP3R1 (protein phosphatase 3 regulatory subunit B, alpha)
- PTTG3P (pituitary tumor-transforming 3, pseudogene)
- RAB17 (RAB17, member RAS oncogene family)
- RFNG (RFNG O-fucosylpeptide 3-beta-N-acetylglucosaminyltransferase)
- RFX7 (regulatory factor X7)
- RGS13 (regulator of G protein signaling 13)
- RNF19A (ring finger protein 19A, RBR E3 ubiquitin protein ligase)
- RPS6KB2 (ribosomal protein S6 kinase B2)
- SAMD9 (sterile alpha motif domain containing 9)
- SERPINB10 (serpin family B member 10)
- SIDT1 (SID1 transmembrane family member 1)
- SLC25A40 (solute carrier family 25 member 40)
- SLC39A7 (solute carrier family 39 member 7)
- STK16 (serine/threonine kinase 16)
- TAF15 (TATA-box binding protein associated factor 15)
- TAOK1 (TAO kinase 1)
- TET3 (tet methylcytosine dioxygenase 3)
- THBS3 (thrombospondin 3)
- TLR4 (toll like receptor 4)
- TMEM230 (transmembrane protein 230)
- TPST2 (tyrosylprotein sulfotransferase 2)
- TRAPPC14 (trafficking protein particle complex subunit 14)
- TRIM26 (tripartite motif containing 26)
- TSPOAP1 (TSPO associated protein 1)
- TUBA3C (tubulin alpha 3c)
- UPB1 (beta-ureidopropionase 1)
- USB1 (U6 snRNA biogenesis phosphodiesterase 1)
- VPS39 (VPS39 subunit of HOPS complex)
- VPS54 (VPS54 subunit of GARP complex)
- ZFYVE21 (zinc finger FYVE-type containing 21)
- ZNF134 (zinc finger protein 134)
- ZW10 (zw10 kinetochore protein)

Gene list: calcium pantothenate-1311
